Smchd1 Neural Stem Cells GSE111726 1.1
Mus musculus, Enrichr library RNAseq Automatic GEO Signatures Mouse

Study: GSE111726
Set type: genes differentially expressed between conditions of a GEO RNA-seq study

Up-regulated or higher (250):
A930004D18Rik Abtb3 Acsl4 Actn1 Adamts4 Adm Adnp Adora2a Adrm1 Ahnak Akr1b8 Akt1s1 Por Arhgap18 Arl4c Arpc1b Arrb1 Arvcf Atp1a1 Bcl9 Bclaf1 Bin1 Bmp6 Brms1 Camk2d
Camkk1 Cars1 Casq1 Ccar1 Ccdc97 Cd24a Cdh2 Chordc1 Clcf1 Clic1 Clmp Copa Cops6 Crcp Creb3l2 Crh Crmp1 Csnk1g1 Csnk1g2 Ctxnd1 Cxadr Cyb5b Cystm1 Ddx39a Denr
Dhcr24 Dhx32 Dido1 Dnaaf3 Dpp9 Dpysl5 Dynlrb1 Efhd2 Efnb2 Eif4ebp1 Eif5a Eif6 Eme2 Emp1 Eps8 Erc1 Ercc1 Ezr Fam117b Fam53c Fbl-ps2 Fbln5 Fbxo16 Fdps Flna
Flnc Fscn1 Gak Gas1 Gemin7 Gli2 Glis3 Gm10443 Gm15501 Gm20431 Gm9761 Gpx1 Grin3b Gse1 Gsto1 Hcfc1r1 Hdgf Hey1 Hgs Hivep3 Hmga1 Hmga2 Hnrnpm Hprt1 Htr1b
Impact Inf2 Ino80c Irf2bpl Irgq Itga3 Itsn2 Jpt1 Kctd10 Kdm4a Kif21a Kti12 L3mbtl3 Lamc2 Lgals1 Lix1l Lmna Lrp2 Map2k2 Mast4 Mbd5 Me2 Mea1 Met Mex3a
Mfsd2a Mmadhc Mrpl21 Mtfr1 Mthfd2 Mvk Myo1e Myof Niban2 Nsfl1c Nudt10 Nutf2-ps1 Ociad2 Oga Pabpc4 Pcgf2 Pde1a Pde2a Pdgfa Pdpn Peak1 Pfdn1 Pfdn6 Pfkp Pgd
Phc2 Phex Phldb1 Pin4-ps Plekha1 Pmm2 Podxl Ppdpf Ppl Ppp1r1a Ppp4c Ppp4r2 Psat1 Psma2 Psma3 Psma7 Psmb2 Psmb3 Psmb4 Psmb5 Psmb6 Psmc1 Psmc3 Psmc4 Psmc5
Psmd1 Psmd3 Psmd4 Rasgef1c Rbm42 Rnf126 RP23-62O7.9 Rpl18 Rpl27 Rps28 Rps6ka2 Rrp7a Rtn4 Rybp S100a10 S100a11 Sap18b Sc5d Sec61b Septin5 Sf3b3 Sfr1 Sfxn3 Shroom3 Sipa1l1
Sipa1l3 Slc22a23 Slc25a1 Slc2a6 Slc5a3 Slc6a17 Slc6a6 Slco1a5 Slco5a1 Smchd1 Spats2 Sptan1 Sqle Sqstm1 Srrt Stac Stard3 Stx11 Supt5 Syt13 Tbca Tead2 Tgfbr2 Tgif1 Tle3
Tmem131l Tmsb10 Tomm6 Trabd2b Trib3 Trir Trp53inp1 Ttll12 Uaca Ube2b Ube2q1 Ubr4 Ubtd1 Uchl1 Ufd1 Vcp Washc2 Wdr33 Wdr81 Wwc1 Ywhaz Zc3h4 Zfp646 Zmiz2 Zmynd8

Down-regulated or lower (250):
Gfap, Dscam, Hlf, Thrb, Cadps2, Nrxn2, Bcan, Gucy1b1, Rgs20, Gng7, Fam20a, Entpd5, Arhgap19, Pigs, Tfeb, Pdk1, Ascl1, Neurl1b, Slc17a5, Fanci, Inpp4b, Elovl2, Tmem178b, Rhoq, Slc24a3,
Ndrg4, Gstm1, Itpr2, Ahcyl2, 2510009E07Rik, Fabp5, Tceal3, Csf2ra, Pramel3b, Klhl4, Loxl3, Lhfpl3, Nfkbiz, Pcdh17, Bphl, Gpr162, Als2cl, Smim8, Sntb1, Pcx, St6galnac5, Tmem106b, Ttpa, Vwa8, Mro,
Mpped1, Ttc39a, Grm5, Chpt1, Gatm, Fam120c, Csgalnact1, Herc3, Epdr1, Dlgap1, Bbln, Zdhhc15, Egr2, Fosb, Sez6l, Tspan7, Frmpd1, Sspn, Cfap54, Sash1, Slc38a3, Gria2, Rasl11a, Aspa, Aldh5a1,
Phka1, Zcwpw1, Grik2, Gm5455, Sil1, Brinp2, Bhlhe40, Akap7, Slc25a42, Ppp1r3c, Aldh6a1, Muc2, Pdzrn4, Adhfe1, St6gal2, Pcdhb4, Fn3k, Agpat3, Acsbg1, Dusp1, Atp1b2, Pde4b, Tlr5, Gpc6, Ahi1,
Nkain3, Cspg5, Eln, Pyroxd2, Pcdh19, Lmbrd1, Cadm2, Chn2, Pisd, AC149090.1, Egfl6, Chrna4, Cadm4, Lrrtm3, Tchh, Arhgef9, Tmem40, Rora, Cpeb3, Sv2a, Ptgr2, Lars2, Tmem100, Epha5, Astn1,
Tnfrsf19, Slc6a8, Slc26a5, Mas1, Kcnj5, Folh1, Sgcb, Elavl3, Smim45, Kcnj16, Gm16425, Pnkd, Xk, Ier2, Akap5, Fancd2, Ncam2, Pfkm, GM15662, Fos, Lrrc32, Dipk1a, Mmd2, Rnft1, Elfn1,
Mapt, Cacna1e, Gm29216, Glrx, Hadhb, Piezo2, Lsamp, Fzd9, Adgrb3, Nxpe4, Nell2, Grin3a, Pex7, N4bp2l1, Mpc1, Spmip7, Pramel52-ps, Ca8, Abca8b, Crot, Phkb, Hadhb-ps, Bhlhe41, Nrxn3, Gm2a,
Ntm, Gsg1l, Cmtm5, Rabgap1l, Trim62, Gprasp3, Slc26a7, Zpbp, Ptprk, Svep1, Akr1c18, Dbx2, Plekhb1, Bkgd, Golga7b, Lgi3, Tmem200c, Homer2, Spon1, Btbd17, Inca1, Aqp4, Htr6, Mfhas1, Slc8a2,
Slc6a9, Gm6166, Grid1, Cdh10, St8sia5, Bmp7, Pcdhga2, Gm15429, Myo6, Cers1, Hepacam, S1pr1, Enpp2, Tmem151b, Armcx3, Klhl32, Hsd3b7, Galnt14, Arrdc4, Pdk2, Mageh1, Sparcl1, Nap1l3, Sirt3, Tns1,
Etfa, Hdhd2, Timp4, Xkr4, Synpr, Usp11, Abi3bp, Ctnnd2, Slc16a1, Faah, Cntln, Onecut1, Kyat1, Pcdh11x, Slc9a9, Cplx1, Pcdh9, Rmdn1, Elovl7, Kcnc4, Nlgn1, Ppargc1a, Sh3gl2, Slc1a3, Selenbp1
